Gene set: CPC014 PC3 6H-h7270-10.0
Species: Homo sapiens
Database: Enrichr library LINCS L1000 Chem Pert
Set type: genes differentially expressed after treatment with a drug or compound
Resource: https://clue.io/

Up-regulated or higher (111):
- AURKB (aurora kinase B)
- CHMP4A (charged multivesicular body protein 4A)
- DCHS2 (dachsous cadherin-related 2)
- FERMT2 (FERM domain containing kindlin 2)
- ABCB6 (ATP binding cassette subfamily B member 6 (LAN blood group))
- PTPRF (protein tyrosine phosphatase receptor type F)
- KIF18B (kinesin family member 18B)
- ZNF492 (zinc finger protein 492)
- EN2 (engrailed homeobox 2)
- NRG1 (neuregulin 1)
- KIF3B (kinesin family member 3B)
- TAF7L (TATA-box binding protein associated factor 7 like)
- MAP1LC3B (microtubule associated protein 1 light chain 3 beta)
- ERG28 (ergosterol biosynthesis 28 homolog)
- NFIB (nuclear factor I B)
- GCAT (glycine C-acetyltransferase)
- GGA2 (golgi associated, gamma adaptin ear containing, ARF binding protein 2)
- GRK5 (G protein-coupled receptor kinase 5)
- NUP188 (nucleoporin 188)
- DNAH3 (dynein axonemal heavy chain 3)
- ABCC6 (ATP binding cassette subfamily C member 6)
- PVALB (parvalbumin)
- ABR (ABR activator of RhoGEF and GTPase)
- ARID1A (AT-rich interaction domain 1A)
- HIC2 (HIC ZBTB transcriptional repressor 2)
- ADCK2 (aarF domain containing kinase 2)
- DR1 (down-regulator of transcription 1)
- CD8B (CD8 subunit beta)
- HSPH1 (heat shock protein family H (Hsp110) member 1)
- EDA (ectodysplasin A)
- GADD45A (growth arrest and DNA damage inducible alpha)
- NRTN (neurturin)
- ADD3 (adducin 3)
- CCHCR1 (coiled-coil alpha-helical rod protein 1)
- ACKR4 (atypical chemokine receptor 4)
- NPTN (neuroplastin)
- BIN3 (bridging integrator 3)
- CHRDL1 (chordin like 1)
- IL22RA1 (interleukin 22 receptor subunit alpha 1)
- LAMA3 (laminin subunit alpha 3)
- BCL2 (BCL2 apoptosis regulator)
- ZNF586 (zinc finger protein 586)
- AHCYL2 (adenosylhomocysteinase like 2)
- NPRL3 (NPR3 like, GATOR1 complex subunit)
- PROS1 (protein S)
- BABAM2 (BRISC and BRCA1 A complex member 2)
- PSG3 (pregnancy specific beta-1-glycoprotein 3)
- FBXO24 (F-box protein 24)
- ACLY (ATP citrate lyase)
- ADH5 (alcohol dehydrogenase 5 (class III), chi polypeptide)
- KLHL35 (kelch like family member 35)
- ACADL (acyl-CoA dehydrogenase long chain)
- CAPN10 (calpain 10)
- NRSN2 (neurensin 2)
- REX1BD (required for excision 1-B domain containing)
- CALCRL (calcitonin receptor like receptor)
- XK (X-linked Kx blood group antigen, Kell and VPS13A binding protein)
- BMP15 (bone morphogenetic protein 15)
- UBE2C (ubiquitin conjugating enzyme E2 C)
- ZNF512B (zinc finger protein 512B)
- EXOG (exo/endonuclease G)
- CCND1 (cyclin D1)
- NR3C1 (nuclear receptor subfamily 3 group C member 1)
- ELK1 (ETS transcription factor ELK1)
- GINS3 (GINS complex subunit 3)
- HES1 (hes family bHLH transcription factor 1)
- FBXL12 (F-box and leucine rich repeat protein 12)
- ABCC8 (ATP binding cassette subfamily C member 8)
- BIRC3 (baculoviral IAP repeat containing 3)
- PRY (PTPN13 like Y-linked)
- DHRS12 (dehydrogenase/reductase 12)
- GNB5 (G protein subunit beta 5)
- HEG1 (heart development protein with EGF like domains 1)
- ADAMTS8 (ADAM metallopeptidase with thrombospondin type 1 motif 8)
- IPO9 (importin 9)
- TMEM97 (transmembrane protein 97)
- JAK1 (Janus kinase 1)
- APOE (apolipoprotein E)
- CEP85 (centrosomal protein 85)
- DRD1 (dopamine receptor D1)
- ITSN1 (intersectin 1)
- CPNE6 (copine 6)
- COPS8 (COP9 signalosome subunit 8)
- DHX38 (DEAH-box helicase 38)
- PLS1 (plastin 1)
- NPY (neuropeptide Y)
- IL27RA (interleukin 27 receptor subunit alpha)
- MMP1 (matrix metallopeptidase 1)
- ALDH7A1 (aldehyde dehydrogenase 7 family member A1)
- NEU2 (neuraminidase 2)
- KCNH4 (potassium voltage-gated channel subfamily H member 4)
- MELK (maternal embryonic leucine zipper kinase)
- BMP3 (bone morphogenetic protein 3)
- RASA1 (RAS p21 protein activator 1)
- RTN3 (reticulon 3)
- COCH (cochlin)
- GYG2 (glycogenin 2)
- CCND2 (cyclin D2)
- CDO1 (cysteine dioxygenase type 1)
- COL1A1 (collagen type I alpha 1 chain)
- GABBR1 (gamma-aminobutyric acid type B receptor subunit 1)
- PTK2B (protein tyrosine kinase 2 beta)
- NRF1 (nuclear respiratory factor 1)
- ISOC1 (isochorismatase domain containing 1)
- CCDC144A (coiled-coil domain containing 144A)
- ALCAM (activated leukocyte cell adhesion molecule)
- TEX10 (testis expressed 10)
- ATP6V1G1 (ATPase H+ transporting V1 subunit G1)
- CD93 (CD93 molecule)
- CCNA1 (cyclin A1)
- MRPL15 (mitochondrial ribosomal protein L15)

Down-regulated or lower (62):
ADGRE5, AK2, ALX3, AP1M2, ASGR1, ASXL2, ATXN7L1, BBIP1, BBS4, BBS9, BIN1, C1orf56, C2CD2, CAPZA2, CASP3, CDC5L, CDK5RAP3, CHD3, CLASRP, CLN5, CNOT6, COMT, DAXX, DCAF6, DDX3X,
DHX29, DKK3, DMAC2L, DNAJC4, EBAG9, ELAVL1, FBN1, FHL2, FKBP4, FOXG1, GAS2, GDI2, GRAMD1B, GRIN1, H3C8, HFE, HLA-DMA, JMJD6, LINC00574, LINC01565, LYRM1, MAPKAPK2, NIPSNAP1, NOC2L, PCLAF,
PCM1, PRDX6, PRR15L, PTPRK, RFX5, RPN1, S100A13, SH3BP5, STX1A, TMCO1, UBE2L6, VAV3
